Organism: Mus musculus
Source: Enrichr library RNAseq Automatic GEO Signatures Mouse
Set type: genes differentially expressed between conditions of a GEO RNA-seq study

Up-regulated or higher (250):
4933406P04Rik Abca1 Abca7 Abcg1 Abhd14b Acox1 Acox3 Acss1 Adcy3 Adig Agfg2 Ahnak2 Aldh1l1 Aldh6a1 Als2cl Ampd3 Angpt2 Ankrd44 Ankzf1 Anxa1 Anxa7 Apod Appl2 Arhgap10 Arhgap26
Arrdc2 Asap2 Atg9a Atosb Bcat2 Bcl2l1 Bltp3b Bnip3 Cbs Cbx7 Ccdc141 Ccdc9 Ccng1 Ccno Cd109 Cdk2ap2 Cdkn2d Cds2 Cep170b Cfap74 Chfr Cimip2a Clcc1 Clip1 Cnppd1
Crebl2 Crebrf Crim1 Cth Cyp4f17 Dapk1 Dbt Ddit4 Ddt Diaph1 Doc2b Dpep1 Dusp26 Eif2ak4 Epb41 Eps8 Esyt2 Ezh1 Fam13a Fbxo31 Fgf5 Fhod1 Fkbp5 Flcn Fmo2
Foxj1 Frat2 Frmd8 Fth1 Fxyd5 Fxyd7 Gabrr1 Galnt15 Garre1 Glis3 Gm12258 Gm15280 Golgb1 Gpnmb Gprc5c Grap Gstm1 H1f2 H2ac19 Hcn1 Hif3a Hrct1 Hspb7 Ier5l Igf1r
Il16 Il34 Il6ra Inf2 Inpp5k Insr Iqgap1 Isg15 Isyna1 Itga10 Itga5 Jade2 Kalrn Kcnk1 Kcnt1 Klf15 Kyat3 Ldb1 Leng8 Lgals3 Lifr Lmbr1l Lox Lpin1 Lrp1
Lrrc8a Lyst Map3k6 Mast3 Mau2 Med13l Med8 Mertk Mical1 Mid1-ps1 Miip Mroh1 Mms19 Mt1 Mt2 Mtmr14 Mturn Mtus2 Myocd Myof Ndor1 Ndrg2 Nemp1 Noct Nr1d1
Nr1h3 Ntn4 Nupr1 Osbp2 Otulinl Pacsin2 Pacsin3 Paip2b Pappa Pcdh20 Pcnt Pdgfc Pdgfrb Pear1 Pex5l Phka2 Pitpnm1 Plcd3 Plin4 Plp1 Pnpla2 Pnpla7 Polr2a Polr2l Ppl
Ppm1k Prkca Prodh Prr14 Pxmp2 Tns1 Ralgps1 Ranbp9 Rasa3 Rasa4 Rbl2 Rbm46 Retreg1 Rhou Rassf4 Rnf19b Rnf31 Rorc S100a4 S100a6 Samd4 Sds Sbno2 Scube3 Selenbp1
Sertad1 Sesn1 Sfxn2 Sgip1 Sidt2 Slc10a6 Slc19a2 Slc19a3 Slc25a27 Slc25a38 Slc38a6 Slc43a1 Slc4a8 Slc7a8 Slc8b1 Smoc1 Smurf1 Xdh Spock2 Srebf1 Stk11 Stk11ip Stk38l Sun2 Syf2
Sympk Tbc1d17 Tfdp2 Tmem120a Tmem43 Tmod1 Tmtc1 Tnfsf9 Tnrc6a Tns2 Trafd1 Trex1 Trim3 Trp53inp1 Trpm4 Tsc1 Tsc22d3 Ubr2 Ugt1a6a Urb1 Vat1 Vsig2 Wdfy1 Zbtb16 Zc3h12a

Down-regulated or lower (250):
Nup210, Gem, Tceal8, Fgl2, Grb10, Six4, Gpc3, Hsp90aa1, Rnf217, Itm2a, Sox4, Ryr3, Mest, Lum, Fam78b, Rtl1, Mgam, Moxd1, Maged1, Tmem119, Plagl1, Tceal9, Stc2, Dusp10, Prrx1,
Col26a1, Elovl6, Hmgcs1, Flrt2, Gsap, Slc9a9, Fkbp7, Adamts8, C1s1, Ppic, Klhl13, Jsrp1, Kera, Col8a2, Tnfsf8, Adamtsl2, Pdlim4, Gna14, Six1, Prkcq, Abi3bp, Frem1, Nid2, Focad, Fndc1,
Ap3b2, Xpnpep2, Pnma8b, Tubb2b, Mrc2, Edn3, Col8a1, Cpxm2, Crabp2, Hspd1, Epha3, Rcn3, Ccnd1, Wnt5a, Pcdh7, Gjb2, Fkbp14, Bdnf, Ccnd2, Col15a1, Smim10l1, Blnk, Adam22, Col2a1, Col6a6,
Rcn1, Angptl2, Igfbp5, Tnfaip3, Igf2, Pygm, Marcks, Pxdn, Fstl1, Egr2, Lgi2, Vcam1, Rab30, Hspa8, Gldn, Stip1, Avpr1a, Plscr1, Capn6, Crispld2, Slc22a3, Gprasp1, Dnajb4, Siae, Mgarp,
Adgra3, Pkia, Tub, Ptprd, Robo1, Otud1, Tmem132d, Mrps6, Sertad4, Ngf, Olfml2b, Cacybp, Kank4, Nrk, Tac4, Smoc2, Ptprz1, Jdp2, Adamtsl3, Aldh1l2, Bag3, Msmo1, Acsbg1, Islr, Meox2,
Spats2, Kcnma1, Armcx2, Gpc6, Naalad2, Tmem233, Chordc1, Cdk14, Fam114a1, S100b, Gm6166, Cpq, Krt19, Lpar4, Stra6, Lrp12, Hsph1, Uck2, Ptn, Bche, Hnrnpa0, Birc3, Ndn, Nrep, Gprasp2,
Igf1, Ddr2, Hrc, Nr4a1, Slc16a10, Aldh18a1, Nsdhl, Luzp2, Fancd2, Lmod2, Kdelr3, Tmem47, Efnb3, Serpinf1, Dnaja1, Usp11, Ryr1, Spats2l, Antxr2, Gm14410, Fkbp4, Dlk1, Pde7b, Cyp51, Mdfic,
Dnajb1, Trp53inp2, Cacna2d4, Dusp14, Has2, Wipf1, Lmnb2, Cdh15, As3mt, Prps2, Nrarp, Pwwp3b, Prrg1, Glipr2, Sox6, Msln, Podxl2, Vcan, Scml4, Lix1, Cavin2, Pcdh18, Rps3a1, Dpt, Coq10b,
Cwc25, Rgs2, Gask1b, Adamts5, Adamts1, Col14a1, Adcy7, Cyp7b1, Clcn5, Itgbl1, Crlf1, Lmna, Thy1, Col22a1, Adam12, Chrna1, Hpse, Foxred2, Ccdc117, Col6a5, Crem, Epha4, Bace2, Aldh1a3, Pdgfrl, Fibin,
Chn2, Nr3c2, Igdcc4, Fbln1, Parpbp, P4ha1, Gm5124, Pabpc4l, Dnaja4, Efemp1, Swt1, Gla, Serpinh1, Hs6st2, Igsf10, Hspe1, Col3a1, Pygo1, Svep1, Lypd2, Zbtb20, Maged2, Dusp8, Adamts15

Gene list: Dysfunctional Lamin Muscular Dystrophy GSE123723 1
Study: GSE123723
